Gene set: Isosorbide
Species: Homo sapiens
Database: Enrichr library LINCS L1000 Chem Pert Consensus Sigs
Set type: genes differentially expressed after treatment with a drug or compound
Resource: https://maayanlab.cloud/sigcom-lincs/#/Download

Up-regulated or higher (246):
ACBD3, ACTA2, ACTG2, ADAMTS5, AEBP1, AFG2B, AGTR1, AHSA1, AMACR, ANK2, ANO1, ARHGDIB, ARHGEF40, ARID4B, ASPN, ATF3, ATXN1, BACH2, C1QTNF3, CADM1, CAPN2, CAPN6, CARD10, CASP10, CAVIN1,
CBX1, CD74, CEACAM6, CENPB, CENPF, CHRM3, CIAO3, CKS1B, CNN3, COL10A1, COL2A1, COL6A1, COLGALT2, CORO1A, CRABP1, CRIP1, CTNNBL1, CXCL3, CYP1A1, DDB2, DDX42, DEGS1, DEPTOR, DIXDC1, DKK1,
DLG5, DLK1, DMD, DNAJB6, DPAGT1, DUSP14, E2F2, EIF4EBP2, EIF5, ELAC2, EMX2, ENAH, EPCAM, EPHA3, ERAP2, EXOSC4, FABP7, FBXO21, FGFR3, FHOD3, FILIP1L, FKBP1A, FTSJ3, FXYD2, FZD7,
GATM, GNAI1, GOLM1, GPER1, GPM6A, GPSM2, GRB14, GREB1, GRIA2, GSPT1, HLA-DRA, HLF, HOMER3, HOXC10, HSPA6, HSPA9, IDH3B, IER5, IGFBP2, IGFBP5, IKZF1, IMP4, ITPR1, JAM3, KANK1,
KIF5C, KLF4, LGALS3, LMOD1, LOXL2, LYZ, MAOB, MAPKAPK5, MCAM, MED17, MEF2C, MEIS2, MET, METRN, MGP, MID1, MMP12, MNAT1, MTHFD1, MTUS1, MXRA7, MYLK, MYOF, MYRF, MYRIP,
NASP, NCALD, NCAM1, NCF2, NCOA2, NES, NKX3-1, NOP56, NPEPL1, NTRK2, NUDT3, NUDT9, NUSAP1, OXA1L, OXCT1, P2RX5, PALMD, PCNA, PDIA3, PDLIM3, PDZRN3, PEA15, PEG3, PHLDA1, PIP,
PLAAT3, PLAAT4, PLCL1, PMM2, PPIB, PPM1H, PPP2CA, PPP2CB, PRKCA, PRPF4, PRPS2, PRUNE2, PSD3, PSMC5, PSMD5, PSMF1, PSRC1, PTK2, PTPRA, PTPRZ1, QRSL1, RAD23B, RAPGEF5, RBM34, RBM6,
RCAN1, RFC2, RGCC, RND3, RRAGD, RRS1, S100A8, SAP30, SEMA3C, SEMA6A, SERPINB5, SERPINE2, SFRP4, SHMT2, SLC16A1, SLC3A1, SMC1A, SMURF2, SNRPD3, SOBP, SORBS1, SORBS2, SOX11, SOX9, SPARCL1,
SPON2, SPOP, SPP1, SPRY2, SPTAN1, SPTBN1, SRPRA, STAR, STATH, SUPV3L1, SVIL, SYNM, TBC1D1, TFF1, TIMM22, TLE1, TLK2, TMC5, TMSB15A, TNFRSF21, TOB1, TPI1, TRAP1, TRIB2, TUBB,
TUBB2A, TUFT1, TYMS, UBE2J1, UTP14A, VCAN, VDAC1, VEGFA, VPS72, WAC, WFDC1, WIF1, YAP1, ZBTB18, ZDHHC11, ZEB1, ZIC1, ZNF106, ZNF395, ZNF532, ZNF652

Down-regulated or lower (248):
ACSL3, ACTN4, ADA2, ADGRG1, AGRN, AHSP, AKR1B10, AKR1C3, ALDH4A1, AMDHD2, AOC1, AP1S1, APOC1, AQP1, ARMCX2, ASAH1, B3GNT2, BAG3, BANK1, BCAP29, BEX1, BEX4, BLVRB, BST2, C1D,
CA2, CCL19, CCNG2, CD164, CD177, CD34, CD40, CD46, CD52, CD58, CDC20, CEACAM7, CGRRF1, CHGB, COL1A1, COMMD8, CPOX, CPVL, CREG1, CTSZ, CXCL14, CYB5A, CYBA, DAPK1, DCK,
DCTN3, DEPP1, DHCR7, DHRS11, DLC1, DLD, DMTF1, DNAJB9, DNAJC15, DNAJC6, DSE, DUSP22, DUSP5, DYNLT1, EEF1A2, EIF1AY, EIF4G1, EIF5A, ELOVL1, ETFB, ETHE1, F2RL1, FAM162A, FASN, FBN2,
FECH, FIS1, FN1, FOXO1, FTL, FXYD3, FZD6, G6PD, GADD45A, GATA2, GCLM, GGH, GJA1, GNG11, GPX3, GPX4, GRN, HBD, HMG20B, HOPX, HP, HSD17B11, HSD17B2, HTRA1, ID2,
IFI27, IFI44L, IFITM1, IFITM3, INSIG1, ISG20, KAT6B, KDM5D, KLF5, KRCC1, KRT18, KRT7, LAMP3, LDOC1, LEFTY1, LEPR, LEPROT, LGMN, LIPG, LMO3, LPL, LUM, LXN, LY96, MAOA,
MAP2K2, MBP, MCUB, MDK, ME1, MELK, MFAP2, MFGE8, MFSD1, MGAT4B, MLLT11, MOAP1, MS4A12, MS4A6A, MSMO1, MUC5B, MYO1D, NAMPT, NDN, NDUFB1, NFE2, NNMT, NOTCH1, NPY1R, NQO1,
NSDHL, OSTM1, PARM1, PDCD10, PFDN4, PIEZO2, PIR, PKIG, PLD3, PLEKHM1, PLTP, PPP1R1A, PRDX2, PRMT3, PSMD10, PYCARD, QPCT, RAB20, RABAC1, RAP2A, RASA4, RPL29, RPL36, RPS4Y1, RPS6KA2,
S100A14, S100A2, S100A4, S100P, SCG2, SCG5, SCNN1B, SDC4, SELENOP, SELENOW, SELL, SERPINB9, SFTPA2, SFTPC, SFTPD, SGPP1, SHB, SLC25A13, SLC26A2, SLC26A3, SLC33A1, SLC43A3, SLPI, SNAP25, SNX24,
SOCS2, SPAG16, SRI, SSBP2, ST6GALNAC2, STAP2, STEAP3, SUB1, SULT1A1, SUMO3, SYT1, TACSTD2, TALDO1, TANK, TBC1D9B, TCIM, TEX10, TFEC, TFPI, TFPI2, TFRC, TGFA, TGFBI, TGM2, TIMM17B,
TIMM9, TIPARP, TM4SF1, TMEM164, TMEM165, TMEM168, TMEM267, TSC22D1, TSEN34, TSKU, TSPAN13, TSPAN6, TXLNA, TXNDC9, UBE3C, UGT2B17, UQCR11, VAT1, WDR7, YIF1A, YPEL5, ZFYVE16, ZG16
